Set: BRD-A22707317_-666_MCF7_24.0_h_10.0_um
Species: Homo sapiens
Database: Harmonizome dataset LINCS L1000 CMAP Signatures of Differentially Expressed Genes for Small Molecules
Set type: small molecule perturbation
Association: gene-small molecule associations by differential expression of gene following small molecule perturbation
Measurement: gene expression by L1000 assay

Increased expression (8):
- ARL4C (ARF like GTPase 4C)
- C7 (complement C7)
- FGFR2 (fibroblast growth factor receptor 2)
- KRT23 (keratin 23)
- NXN (nucleoredoxin)
- PEG10 (paternally expressed 10)
- PRKAR2B (protein kinase cAMP-dependent type II regulatory subunit beta)
- SPRED2 (sprouty related EVH1 domain containing 2)

Decreased expression (11):
ADAMTS1 AMD1 GRB14 IRS2 MAP7 MMP12 NR2F2 PLBD1 PROM1 TFPI TSPAN8
